Quantifying Rna-Protein Characterizes Recurrent GSE162366 9
Homo sapiens, Enrichr library RNAseq Automatic GEO Signatures Human

Study: GSE162366
Set type: genes differentially expressed between conditions of a GEO RNA-seq study

Up-regulated or higher (250):
TOP1, EIF4EBP2, KLHL24, RPL9, HSPA1B, WEE1, MIB1, EEF1B2, RPL13A, EIF3H, SAT1, PALLD, HTR7, DPY19L1, MAN1A1, F2RL1, MT-ND3, AREG, AP1S3, HLA-E, MED13L, LAMB3, MYL12B, F3, CALM3,
LGALS3, GNAI1, CLU, METTL15, FTL, AP3S1, RPL13, PLIN3, MT-ATP6, GPX4, EIF4B, LLGL2, ACO2, FKBP5, KRT19, HLA-B, CYB5B, HSPA5, LAMC2, FAT1, PPA1, MYL12A, PABPC1, JPT1, LAPTM4B,
H1-0, CLDND1, FGD6, SLC38A2, TRIB1, YWHAZ, MYO6, EEF2, ATG12, SFN, DDX6, ID3, STK39, PAM, ZBTB20, ACTG1, DOCK9, CAPN1, RNF141, MLF1, MT-ND4, SQSTM1, TMEM131L, TCF25, PTMA,
LRRC75A, UBB, MET, EPCAM, EPAS1, NLN, SETD7, RPS20, IER3, RGS10, SETX, CCNG2, CPOX, DUSP5, DSG2, P4HB, TSPAN5, RPS15, AHCY, GAS6, SEL1L3, REEP3, ACSL5, MAL2, NIPSNAP1,
MTRNR2L12, NXN, BTG2, XRCC6, CLDN4, ARHGAP18, PCBP1, ILRUN, KITLG, RPN1, PDP1, SOX4, ABHD10, EIF3CL, LRBA, RPL3, UBC, RHOB, MSI2, RPS8, SLC12A2, RPL10A, OSBPL8, EZR, RPS3A,
NTSR1, TMSB10, PPP3CA, NT5E, GSR, TMED10, CNN2, NDRG1, GLUL, SPINT2, ARHGEF12, TANK, MMP15, PRKACB, AGPAT5, RPL36AL, RPL5, SEPTIN10, MXI1, HSP90AB1, EREG, SSX2IP, MID1IP1, MT2A, RPLP0,
ANXA3, ARL5B, APLP2, HLA-C, ID1, TES, RPS16, B4GALT5, TFPI, JUP, RPL12, SLC25A39, PDE4B, ITGB1, GORASP2, TPT1, PDLIM5, MT-CO2, EEF1G, MT-CO1, SOD1, ODC1, SGPL1, UBE2W, CKB,
SHTN1, SMARCD2, RPS6KB1, CDCP1, ISYNA1, NT5DC1, EEF1A1, GPD2, HLA-A, ERI1, TRUB1, SUMO2, CNOT6, KRR1, RPL30, ACVR2B, KRT8, ASPH, DCXR, COL12A1, HAS3, RPL22L1, RHOBTB3, MYC, RPS18,
DSE, ADGRG6, HMGCR, EIF3E, LIMA1, MT-ND4L, SCD, CDKN1A, TMBIM6, TGIF1, AKAP12, STMN3, VCAN, TOB1, IL18, RPL4, ZDHHC2, SMURF2, ARHGAP29, SLC16A3, FRMD5, PYCR1, ALCAM, TSC22D1, CAV2,
ERRFI1, SELENOI, PERP, MLEC, ISG15, EIF4A2, MPP7, MYO1D, AVL9, ASS1, KLF10, EFR3A, PSAP, PCDH7, TSPYL1, BMI1, RPL7, MSMO1, MAPK1, CERS6, RAP2B, MEST, DSP, CLCN3, GAA

Down-regulated or lower (250):
CAV1, EIF4G3, CCT5, SPRY2, ETV4, ZBTB38, KIF3C, ILF3, NBPF15, CD59, NLGN4X, S100A4, IRAK1, L1CAM, TPM1, PFAS, FOSL1, PLAA, MMP14, MAGEC2, FARSA, SRPRA, PRAME, NPAS2, TIMP3,
PAGE5, CHAF1A, CDH13, CTPS1, TAGLN2, SMARCA4, OBSL1, ARHGAP23, TOP2A, TGM2, B4GALT1, NR3C1, ARL4C, ERAP1, WNT5A, MTCL2, KIRREL1, CHML, DARS2, NMNAT2, TRMT6, BTBD3, RIMKLB, RBMS1, ACSL3,
OAS3, LAMA5, DNMT1, IL6ST, ST3GAL4, CCND1, XPOT, RTF1, ZNF598, NCOR1, EDEM1, AMOTL2, ETS1, GTF2I, SH3PXD2A, NEDD4L, SRM, HNRNPUL1, LYAR, LMNA, SOX10, HAUS6, WIPF1, NUP214, SH3GL2,
FLNA, UBA2, SERTAD4, AGRN, BACE2, TPM3, KHDRBS2, TM4SF1, GNE, NNMT, DDX27, TLE4, THBS1, PUM3, SRPX, SLFN11, GPATCH4, WARS1, BCOR, AMOTL1, EIF3C, AXL, PA2G4, MYOF, ZCCHC24,
NF1, MAGEA6, AFAP1, SH2B3, ARHGEF11, NFIX, CLNS1A, MICALL1, SLC26A2, SULF2, MCAM, KDELR2, MICAL3, MAP1B, INTS3, DBNL, CTSC, HEG1, EHD3, FOXM1, NRP1, IL13RA2, NSD2, TRMT112, NES,
SLC39A1, TRIM44, ANPEP, SKIC3, SPTBN1, SERPINE2, TXLNA, ATXN2L, UCHL5, FADS1, PHF14, CRIM1, LAMB1, ZMYND8, SMG5, DNM1L, SLC20A1, CTTN, BPNT2, CRYBG1, PMP22, HNRNPR, FMNL2, S100A16, FUS,
RAB34, TMX4, ANKRD52, CLSPN, PYGB, ATP8B2, SPART, ANKRD50, NIBAN2, TENM3, RASSF8, ADNP, UBAP2L, TNC, POM121, RPN2, MSN, CHD3, MEOX2, PRSS23, LAMA4, WWTR1, SPARC, VIM, SLC7A1,
LDLR, CSPG4, LOXL2, SNRPN, MPRIP, DUSP4, SLC2A1, CD96, AKR1B1, TLR4, ADD2, DROSHA, LRATD2, FST, PLOD3, ITGA1, KRT80, INHBA, TINAGL1, TRHDE, PLIN2, BOD1L1, ERBB3, SLC7A5, KIF11,
COX7B, AMIGO2, FKBP10, F2R, RBM39, LIMCH1, TFAP2C, ORAI2, UQCRH, ALDH1A3, LAMC1, IGFBP4, MCL1, AKAP11, MOSMO, PEA15, SEC61A1, PRKD3, MAP7D1, GRAMD1B, ITGA4, PCBP2, SEMA3B, PLCG1, SEMA3A,
GAPDH, NOL6, TNS3, MYH10, TCOF1, ADGRG1, DENND4B, FLNB, SLC3A2, SLC43A3, ARHGEF2, MAGEA12, BCAR3, LMNB1, DPYSL3, TGOLN2, SPTAN1, OAF, SLC6A15, MAGEA4, PLAT, STK10, MPDZ, HMGN2, PRRC2B
